Compound: ketanserin
Species: Homo sapiens
Database: DSigDB
Evidence: expression signature from Connectivity Map microarrays

Down in MCF7 cells (5):
- WDR1 (WD repeat domain 1)
- APP (amyloid beta precursor protein)
- RRN3 (RNA polymerase I transcription factor RRN3)
- RRN3P2 (RRN3 pseudogene 2)
- RRN3P1 (RRN3 pseudogene 1)

Down in PC3 cells (45):
ASAP1-IT1 ATP6V1A BBX BRD2 CDC14B CEP350 DAB2 DSC2 EIF4G1 ELF1 ENC1 EXPH5 FAF2 FAM131A H3-3A HIPK1 ILF3 IQGAP1 KDM2A KDM4B KMT2A LINC00273 MED1 MLEC NR1D2
NRIP1 PCBP2 PDIA3 SEC14L1 SEC22B SECISBP2L SEL1L SF3B1 SNX27 SOX9 TBL1X TCF7L2 TOB2 TRA2A TXNIP UGCG USO1 WASL ZBTB38 ZNF814

Up in PC3 cells (2):
- SRSF6 (serine and arginine rich splicing factor 6)
- INCENP (inner centromere protein)
